# Perturb_13902_KO_AS3MT_SRP332674

Organism: Homo sapiens
Source: Harmonizome dataset PerturbAtlas Signatures of Differentially Expressed Genes for Gene Perturbations
Set type: gene perturbation
Association: gene-gene perturbation associations by differential expression of gene A following perturbation of gene B
Measurement: gene expression by RNA-seq

KO perturbation targeting AS3MT in neuroblastoma cell SH-SY5Y cell line (Study accession: SRP332674) (PerturbAtlas)

Increased expression (100):
- MAPK7 (mitogen-activated protein kinase 7)
- FAM228B (family with sequence similarity 228 member B)
- EPB41 (erythrocyte membrane protein band 4.1)
- DNAH11 (dynein axonemal heavy chain 11)
- LRBA (LPS responsive beige-like anchor protein)
- KMO (kynurenine 3-monooxygenase)
- DQX1 (DEAQ-box RNA dependent ATPase 1)
- MMACHC (metabolism of cobalamin associated C)
- CFAP44 (cilia and flagella associated protein 44)
- COX20 (cytochrome c oxidase assembly factor COX20)
- TRIM59 (tripartite motif containing 59)
- SARDH (sarcosine dehydrogenase)
- PIGL (phosphatidylinositol glycan anchor biosynthesis class L)
- TCP1 (t-complex 1)
- NUMA1 (nuclear mitotic apparatus protein 1)
- FERMT2 (FERM domain containing kindlin 2)
- LCORL (ligand dependent nuclear receptor corepressor like)
- TEFM (transcription elongation factor, mitochondrial)
- STRADA (STE20 related adaptor alpha)
- IER3 (immediate early response 3)
- ENOSF1 (enolase superfamily member 1)
- RAF1 (Raf-1 proto-oncogene, serine/threonine kinase)
- ZFP36L2 (ZFP36 like 2 zinc finger CCCH-type)
- PTMA (prothymosin alpha)
- MAP3K3 (mitogen-activated protein kinase kinase kinase 3)
- PPHLN1 (periphilin 1)
- GPRC5B (G protein-coupled receptor class C group 5 member B)
- GLOD4 (glyoxalase domain containing 4)
- PRSS23 (serine protease 23)
- SAMD11 (sterile alpha motif domain containing 11)
- ITFG2 (integrin alpha FG-GAP repeat containing 2)
- TFB1M (transcription factor B1, mitochondrial)
- PDGFRL (platelet derived growth factor receptor like)
- KLC1 (kinesin light chain 1)
- ZNF571 (zinc finger protein 571)
- TMOD1 (tropomodulin 1)
- LUC7L3 (LUC7 like 3 pre-mRNA splicing factor)
- ALDH1A3 (aldehyde dehydrogenase 1 family member A3)
- POLR2C (RNA polymerase II subunit C)
- RNF213 (ring finger protein 213)
- ACAT2 (acetyl-CoA acetyltransferase 2)
- ZNF517 (zinc finger protein 517)
- CCL15 (C-C motif chemokine ligand 15)
- HNRNPA2B1 (heterogeneous nuclear ribonucleoprotein A2/B1)
- ANP32B (acidic nuclear phosphoprotein 32 family member B)
- DDTL (D-dopachrome tautomerase like)
- GLRX2 (glutaredoxin 2)
- AKIRIN2 (akirin 2)
- LGALS8 (galectin 8)
- TPT1 (tumor protein, translationally-controlled 1)
- EIF2AK2 (eukaryotic translation initiation factor 2 alpha kinase 2)
- PCF11 (PCF11 cleavage and polyadenylation factor subunit)
- STKLD1 (serine/threonine kinase like domain containing 1)
- PMPCB (peptidase, mitochondrial processing subunit beta)
- MTRFR (mitochondrial translation release factor in rescue)
- CCDC73 (coiled-coil domain containing 73)
- NRDE2 (NRDE-2, necessary for RNA interference, domain containing)
- LOC338667
- CP (ceruloplasmin)
- TMEM41A (transmembrane protein 41A)
- CNNM2 (cyclin and CBS domain divalent metal cation transport mediator 2)
- RMP64 (ribonuclease MRP subunit p64)
- ATG10 (autophagy related 10)
- MELTF (melanotransferrin)
- SLC6A2 (solute carrier family 6 member 2)
- SUN2 (Sad1 and UNC84 domain containing 2)
- TAF6 (TATA-box binding protein associated factor 6)
- DOC2A (double C2 domain alpha)
- MED9 (mediator complex subunit 9)
- HSP90AA1 (heat shock protein 90 alpha family class A member 1)
- RIC3 (RIC3 acetylcholine receptor chaperone)
- TAF1D (TATA-box binding protein associated factor, RNA polymerase I subunit D)
- C19orf44 (chromosome 19 open reading frame 44)
- CNP (2',3'-cyclic nucleotide 3' phosphodiesterase)
- PRIMPOL (primase and DNA directed polymerase)
- CCDC107 (coiled-coil domain containing 107)
- RFPL1 (ret finger protein like 1)
- POLG (DNA polymerase gamma, catalytic subunit)
- MFAP4 (microfibril associated protein 4)
- GYG1 (glycogenin 1)
- IFT20 (intraflagellar transport 20)
- ZNFX1 (zinc finger NFX1-type containing 1)
- ZNF771 (zinc finger protein 771)
- LRRC41 (leucine rich repeat containing 41)
- RPL32 (ribosomal protein L32)
- MFSD11 (major facilitator superfamily domain containing 11)
- AP4M1 (adaptor related protein complex 4 subunit mu 1)
- CFAP410 (cilia and flagella associated protein 410)
- PIAS1 (protein inhibitor of activated STAT 1)
- ZNF3 (zinc finger protein 3)
- SEC61A2 (SEC61 translocon subunit alpha 2)
- PTCD1 (pentatricopeptide repeat domain 1)
- B3GALNT2 (beta-1,3-N-acetylgalactosaminyltransferase 2)
- LHFPL5 (LHFPL tetraspan subfamily member 5)
- PMEL (premelanosome protein)
- BOC (BOC cell adhesion associated, oncogene regulated)
- MRPS14 (mitochondrial ribosomal protein S14)
- PAQR4 (progestin and adipoQ receptor family member 4)
- HMGB1 (high mobility group box 1)
- CELSR1 (cadherin EGF LAG seven-pass G-type receptor 1)

Decreased expression (100):
- SPATA1 (spermatogenesis associated 1)
- GNGT1 (G protein subunit gamma transducin 1)
- LTO1 (LTO1 maturation factor of ABCE1)
- PGF (placental growth factor)
- UQCC6 (ubiquinol-cytochrome c reductase complex assembly factor 6)
- H4C9 (H4 clustered histone 9)
- POLR2L (RNA polymerase II, I and III subunit L)
- CHRNA5 (cholinergic receptor nicotinic alpha 5 subunit)
- PDK2 (pyruvate dehydrogenase kinase 2)
- TMEM79 (transmembrane protein 79)
- CDC42SE1 (CDC42 small effector 1)
- STX18 (syntaxin 18)
- ATXN2 (ataxin 2)
- FBXL3 (F-box and leucine rich repeat protein 3)
- SLC3A1 (solute carrier family 3 member 1)
- COX11 (cytochrome c oxidase copper chaperone COX11)
- ATP6V1C2 (ATPase H+ transporting V1 subunit C2)
- HNRNPU (heterogeneous nuclear ribonucleoprotein U)
- WDR6 (WD repeat domain 6)
- BSCL2 (BSCL2 lipid droplet biogenesis associated, seipin)
- ACKR4 (atypical chemokine receptor 4)
- SNX22 (sorting nexin 22)
- VPS37A (VPS37A subunit of ESCRT-I)
- ATG7 (autophagy related 7)
- MSH6 (mutS homolog 6)
- MTG1 (mitochondrial ribosome associated GTPase 1)
- DALRD3 (DALR anticodon binding domain containing 3)
- RHOQ (ras homolog family member Q)
- NDUFB9 (NADH:ubiquinone oxidoreductase subunit B9)
- ERAP1 (endoplasmic reticulum aminopeptidase 1)
- SNX24 (sorting nexin 24)
- MROH8 (maestro heat like repeat family member 8)
- TSTD2 (thiosulfate sulfurtransferase like domain containing 2)
- ZC3H14 (zinc finger CCCH-type containing 14)
- IAH1 (isoamyl acetate hydrolyzing esterase 1 (putative))
- CNOT7 (CCR4-NOT transcription complex subunit 7)
- RBBP4 (RB binding protein 4, chromatin remodeling factor)
- PSMD1 (proteasome 26S subunit, non-ATPase 1)
- TAX1BP1 (Tax1 binding protein 1)
- CGREF1 (cell growth regulator with EF-hand domain 1)
- PHC1 (polyhomeotic homolog 1)
- ST3GAL6 (ST3 beta-galactoside alpha-2,3-sialyltransferase 6)
- MCF2L2 (MCF.2 cell line derived transforming sequence-like 2)
- DOP1A (DOP1 leucine zipper like protein A)
- PHAF1 (phagophore assembly factor 1)
- LRRC55 (leucine rich repeat containing 55)
- NDUFAF7 (NADH:ubiquinone oxidoreductase complex assembly factor 7)
- FAM13C (family with sequence similarity 13 member C)
- SLC5A6 (solute carrier family 5 member 6)
- CMTM7 (CKLF like MARVEL transmembrane domain containing 7)
- SPRYD4 (SPRY domain containing 4)
- PRICKLE3 (prickle planar cell polarity protein 3)
- PRCD (photoreceptor disc component)
- DNAH10 (dynein axonemal heavy chain 10)
- ADAM17 (ADAM metallopeptidase domain 17)
- TPGS2 (tubulin polyglutamylase complex subunit 2)
- C12orf60 (chromosome 12 open reading frame 60)
- SRPX2 (sushi repeat containing protein X-linked 2)
- KCNH1 (potassium voltage-gated channel subfamily H member 1)
- TFPI2 (tissue factor pathway inhibitor 2)
- ASAP2 (ArfGAP with SH3 domain, ankyrin repeat and PH domain 2)
- GANC (glucosidase alpha, neutral C)
- MOCS2 (molybdenum cofactor synthesis 2)
- FAM151A (family with sequence similarity 151 member A)
- GFM2 (GTP dependent ribosome recycling factor mitochondrial GFM2)
- NUDT3 (nudix hydrolase 3)
- PLLP (plasmolipin)
- SARM1 (sterile alpha and TIR motif containing 1)
- FAM120AOS (family with sequence similarity 120 member A opposite strand)
- CAST (calpastatin)
- GPN1 (GPN-loop GTPase 1)
- SLC46A1 (solute carrier family 46 member 1)
- BNIP3L (BCL2 interacting protein 3 like)
- HDAC9 (histone deacetylase 9)
- BRD7 (bromodomain containing 7)
- RNF123 (ring finger protein 123)
- C7 (complement C7)
- MSMP (microseminoprotein, prostate associated)
- TIMM22 (translocase of inner mitochondrial membrane 22)
- RPL10 (ribosomal protein L10)
- PLEKHH1 (pleckstrin homology, MyTH4 and FERM domain containing H1)
- MRPL43 (mitochondrial ribosomal protein L43)
- TCHP (trichoplein keratin filament binding)
- ACSBG1 (acyl-CoA synthetase bubblegum family member 1)
- MROH2B (maestro heat like repeat family member 2B)
- SMARCC2 (SWI/SNF related BAF chromatin remodeling complex subunit C2)
- DDIT3 (DNA damage inducible transcript 3)
- TUB (TUB bipartite transcription factor)
- ANGPTL6 (angiopoietin like 6)
- SLC7A6OS (solute carrier family 7 member 6 opposite strand)
- AGBL5 (AGBL carboxypeptidase 5)
- PLD4 (phospholipase D family member 4)
- KHK (ketohexokinase)
- SLC19A1 (solute carrier family 19 member 1)
- RUVBL1 (RuvB like AAA ATPase 1)
- TYW1 (tRNA-yW synthesizing protein 1 homolog)
- HERPUD2 (HERPUD family member 2)
- NME7 (NME/NM23 family member 7)
- JAKMIP3 (Janus kinase and microtubule interacting protein 3)
- PINK1 (PTEN induced kinase 1)
